# Slc18a3 KD mouse GSE37458 sample 388

Organism: Mus musculus
Source: Enrichr library Gene Perturbations from GEO
Set type: genes differentially expressed after knockdown, knockout, mutation or overexpression of the named gene
Resource: http://www.ncbi.nlm.nih.gov/geo/

Up-regulated or higher (301):
2900060B14Rik, 4921509C19Rik, 5830417I10Rik, A430093F15Rik, A730020M07Rik, A930018M24Rik, AB010352, Ace2, Actr6, AI607873, AI987944, Ak7, Alas2, Ankrd49, Ano5, Anp32-ps, Apol7c, Arhgap5, AY036118, B3galt2, B930036N10Rik, Bbox1, BC005561, BC023105, BC067074,
Best3, Bmp10, Bpgm, Brip1os, Btd, C1s2, Ccdc122, Ccdc152, Ccdc174, Ccdc198, Ccnc, Ccnyl1, Cd209f, Cd24a, Cd302, Cd59a, Cd59b, Cd79a, Cdh20, Cdkn2c, Cep70, Cfap300, Chchd1, Chic1, Chil5,
Cldn34b3, Cnot8, Cntn5, Cops5, Cpa3, Cxcl9, Cyp3a44, Defb11, Dennd5b, Depp1, Dimt1, Dleu2, Dmtf1, Efhb, Eif1ad7, Epha4, Eri2, F630048H11Rik, Fabp7, Faim, Fam171b, Fgf12, Ftl1, Fus, Gabra1,
Gadd45g, Gbp6, Gcnt1, Gimap5, Gins1, Glrx, Glrx3, Gm10404, Gm11992, Gm12250, Gm12830, Gm2027, Gm3579, Gm4832, Gm4841, Gm5591, Gnas, Gtf2e2, Gvin4, H4c11, Hamp, Haus1, Hmox1, Hnmt, Hormad1,
Hsd17b7, Ica1, Idi1, Ighv3-6, Igk-V1, Igkv1-117, Isg20l2, Itgb3bp, Kdg4, Klhl4, Klra3, L2hgdh, Lcn2, Lgals6, Lgr6, Lmntd1, Lnx1, LOC102633384, Lynx1, Mblac2, Mboat2, Mcm6, Mcpt4, Mgat4a, Micu3,
Mios, Mir122, Mir153, Mir1839, Mir208a, Mir29b-2, Mir541, Mir677, Mir690, Mir703, Mrpl13, Mrpl46, Mrpl47, Mydgf, Myl7, Naa11, Napb, Necab1, Myc, Nubpl, Nudt2, Or10a3, Or11g27, Or11h4, Or13a27,
Or1j11, Or4p8, Or5an11, Or5h19, Or6c3b, Or6c66b, Or8b51, Or8g18, Or8k35, Orc5, Osbpl6, Pcdhb2, Pcgf1, Pdcd10, Peg3, Phf11c, Phxr4, Pithd1, Plekhf1, Pnp, Pold3, Poln, Potefam3a, Ppil6, Prkcq,
Prkra, Prl2c3, Prlr, Ptprz1, Pyurf, Rab19, Rasgrf2, Rbm12b2, Rdh14, Ret, Rfc3, Rnf24, Rnu2-10, Rnu5g, Rny1, Robo2, Rpa3, Rpl22l1, Rpp40, Scg3, Sclt1, Senp8, Serpinb9, Sf3b5, Sf3b6,
Sgo2a, Sh2d1a, Slc10a4, Slc2a12, Slc6a17, Slco6b1, Smc4, Snca, Snhg16, Snora16a, Snora24, Snora28, Snora34, Snord116, Snord14d, Snord14e, Snord33, Snord34, Snord35a, Snord37, Snord38a, Snord47, Snord49b, Snord52, Snord58b,
Snord61, Snord68, Snord73b, Snord82, Snord87, Snord96a, Snx10, Sp140, Sp140l2, Spaar, Speer6-ps1, Spta1, Stap1, Tac1, Taf1d, Thap2, Thrsp, Tlcd4, Tlk2, Tmc5, Tmco5a, Tmem39b, Tmem69, Tmem74, Tomm22,
Trappc2l, Trdn, Trgv2, Trim12a, Tstd3, Uba6, Ube2n, Ube2w, Ubl4b, Ucp3, Ugt2b35, Ugt2b37, Upf2, Vaultrc5, Vmn1r197, Vmn1r2, Vmn2r129, Vmn2r87, Vmn2r99, Wfdc17, Xlr, Zbtb1, Zdhhc2, Zfp111, Zfp120,
Zfp229, Pex1, Zfp317, Zfp389, Zfp420, Zfp442, Zfp459, Zfp518a, Zfp58, Zfp697, Zfp758, Zfp759, Zfp874b, Zfp931, Zfp935, Zfp942, Zfp943, Zfp944, Zfp950, Zfp975, Zfp979, Zfp983, Zfp985, Zfp991, Zmat1,
Zscan12

Down-regulated or lower (299):
Lypd8l, Hmx1, Slc6a13, Cntnap4, C2cd4c, Fpr-rs3, Tlx2, Serinc3, 1700084P21Rik, Pttg1, Il36rn, Mir697, Casq1, Gdap1l1, Adam34l, Sec14l4, Gm13547, Abcc6, Cldn13, Plscr1, Or6d15, Sptlc3, Or2t46, Msx2, Cryba2,
Rbis, Fam43b, Or10ab4, Or14c46, Or6c206, Cntn6, Myh6, Pramex1, Tspyl3, Mcidas, Rrad, Rn18s, Gm11190, Amdhd1, Vwa2, Cox6c, Slc10a5, Edn3, Or2t48, Or1i2, Per2, Rtbdn, Pramel27, Cfap46, Pnma5,
Caps2, Alpk1, Timp3, Myh7, Il1bos, Mroh4, 1700003F12Rik, Mag, Mir187, Gdf11, Or4c117, Mpz, Or6z6, Or2r11, Atp2a2, Mb, Or10q1, Foxo3, Vmn2r22, Mob3b, Krtap5-3, Uox, Or10w1, Zfp85os, Per3,
Tnnt2, Mir679, H2-T27, Txn1, Adh1, Vmn2r93, Bglap3, Svs3b, Rin1, G630022F23Rik, Scart2, Icam4, Dlx5, Mir125a, Cd7, Tuba8, Ucp1, Mir670, Or6c8, Tmem91, Cox18, Cd300lf, Lgi1, Gm5478, Gpr165,
Lingo2, Rn28s1, Lcn9, Lce3a, Atp5f1d, Or13c7b, Atf3, Ikzf4, Herpud1, Serp2, Treh, Gdpd3, Ogdhl, Foxb1, Prss34, Cyp2c37, Tnni3, Mymk, Ppp1r3e, Pramel4, Hspa1b, E2f2, Prcd, Cd8a, Txnip,
Crygb, Clstn3, Pou3f2, Ccr6, Gm5523, H3c15, Majin, Or2t47, Oas1e, Or5t15, Gapt, Slc43a3, Fancf, Fut2, Ndufs7, Hmx3, Olfm4, Fgf4, Birc7, Defb13, Cyp26b1, G530011O06Rik, Or8k32, Dcpp2, Gm10481,
Adamts18, Tdrd9, Or2h2c, Ciart, Gale, Or12e8, Mir26b, Prtn3, Or2ak5, Or51ai2, AF067063, Zbtb16, Elf3, H2-Oa, Asns, Entpd3, Il1rl1, Mir378a, Wfdc10, Cblif, Krt27, Zfp36l3, Casr, Zfp947, Sult4a1,
Krtap5-1, G930009F23Rik, 4930562C15Rik, 9530056K15Rik, Kcne4, Mir181b-1, Nr4a2, BC028777, Osbpl3, Gpr15lg, Smtnl1, Cnih3, 7330403C04Rik, Acadm, Dbp, Mcpt8, Gata1, Atp5f1b, 1700031F05Rik, Dmrtc1c2, Or11g2, Or8k38, Actc1, Gm8096, Cyp11b2,
Npw, Or52s6, Cabs1, Dusp1, Trnp1, Fam25a, Ajm1, Gm5084, Trim34a, Mir483, Padi4, Ddias, Or52r1c, Lrrc3c, Kif22, Fos, Mirlet7i, Gm12070, Pate11, Gapdh, Slc6a11, Bmp8a, Egr1, Dio2, Nr4a1,
Lyve1, Slc25a4, Krtap7-1, Siglecl1, Glrp1, Ccdc157, Pln, Otol1, Mir299a, Or10h1, 4932416K20Rik, Il33, Hs3st1, Bnc1, 6030498E09Rik, Nmur1, Slco1a8, Krt84, Gm6653, Lef1, Or2d2b, Ifi208, Klhl34, Lypd11, Msi1,
Hs6st3, Saa4, Rflna, Gh, Tspan10, Igsf23, Cdk5r1, Pkp1, Myoz3, Trim10, Evx1, Flrt3, Bpifa5, Tlr11, Cela3b, 4930449I04Rik, Prima1, Hoxa4, Prl7c1, H2ab1, Wnt10a, Ceacam16, Bcan, Foxd4, Prf1,
Slc17a9, Cdh22, Or4m1, Mir92-1, Mesp1, Ppp1r2-ps9, Sprr1b, Gbp2b, Itpka, Ifna16, Tigd3, Gm7489, Arhgef4, Cenpm, Rhox8, Lncenc1, Syt2, Slc38a5, Crnde, 1810064F22Rik, A430010J10Rik, Ctsr, Zfp30, Plk2

Study: GSE37458
